Gene list: JZL 184
Species: Homo sapiens
Database: Harmonizome dataset DeepCoverMOA Drug Mechanisms of Action
Link: https://pubchem.ncbi.nlm.nih.gov/compound/25021165
Set type: drug perturbation
Association: gene-small molecule associations by differential expression of gene following small molecule perturbation
Measurement: protein expression by mass spectrometry

High expression (100):
- DNAJB5 (DnaJ heat shock protein family (Hsp40) member B5)
- RAB26 (RAB26, member RAS oncogene family)
- ARID5B (AT-rich interaction domain 5B)
- ZNF33A (zinc finger protein 33A)
- ASB1 (ankyrin repeat and SOCS box containing 1)
- FDFT1 (farnesyl-diphosphate farnesyltransferase 1)
- ZNF576 (zinc finger protein 576)
- CDKN1B (cyclin dependent kinase inhibitor 1B)
- STYX (serine/threonine/tyrosine interacting protein)
- ZG16B (zymogen granule protein 16B)
- CR2 (complement C3d receptor 2)
- RBM48 (RNA binding motif protein 48)
- ULK1 (unc-51 like autophagy activating kinase 1)
- C11orf98 (chromosome 11 open reading frame 98)
- WNT10B (Wnt family member 10B)
- ABHD2 (abhydrolase domain containing 2, acylglycerol lipase)
- HIPK3 (homeodomain interacting protein kinase 3)
- CYP51A1 (cytochrome P450 family 51 subfamily A member 1)
- SPPL3 (signal peptide peptidase like 3)
- COA4 (cytochrome c oxidase assembly factor 4 homolog)
- DDN (dendrin)
- ZBED2 (zinc finger BED-type containing 2)
- ERMARD (ER membrane associated RNA degradation)
- PTPRD (protein tyrosine phosphatase receptor type D)
- RUBCN (rubicon autophagy regulator)
- MACIR (macrophage immunometabolism regulator)
- SLC35A3 (solute carrier family 35 member A3)
- HERC1 (HECT and RLD domain containing E3 ubiquitin protein ligase family member 1)
- CDIN1 (CDAN1 interacting nuclease 1)
- SH3BP5 (SH3 domain binding protein 5)
- CNTRL (centriolin)
- HGH1 (HGH1 cochaperone)
- SLC23A2 (solute carrier family 23 member 2)
- RBMS1 (RNA binding motif single stranded interacting protein 1)
- DTWD2 (DTW motif tRNA-uridine aminocarboxypropyltransferase 2)
- PTPRB (protein tyrosine phosphatase receptor type B)
- IFIT1 (interferon induced protein with tetratricopeptide repeats 1)
- PAG1 (phosphoprotein membrane anchor with glycosphingolipid microdomains 1)
- SH2B2 (SH2B adaptor protein 2)
- PRMT2IP (PRMT2 interacting protein)
- CCDC66 (coiled-coil domain containing 66)
- MINDY2 (MINDY lysine 48 deubiquitinase 2)
- SLC30A3 (solute carrier family 30 member 3)
- TMEM242 (transmembrane protein 242)
- ECM1 (extracellular matrix protein 1)
- NAGA (alpha-N-acetylgalactosaminidase)
- ABCA3 (ATP binding cassette subfamily A member 3)
- ZKSCAN3 (zinc finger with KRAB and SCAN domains 3)
- CCSER2 (coiled-coil serine rich protein 2)
- TIMM22 (translocase of inner mitochondrial membrane 22)
- ISL2 (ISL LIM homeobox 2)
- CNNM1 (cyclin and CBS domain divalent metal cation transport mediator 1)
- KLHL17 (kelch like family member 17)
- BTBD10 (BTB domain containing 10)
- HERC3 (HECT and RLD domain containing E3 ubiquitin protein ligase 3)
- SGMS2 (sphingomyelin synthase 2)
- IFITM3 (interferon induced transmembrane protein 3)
- TMEM231 (transmembrane protein 231)
- SLF1 (SMC5/6 complex localization factor 1)
- ZNF136 (zinc finger protein 136)
- NHP2 (NHP2 ribonucleoprotein)
- HYLS1 (HYLS1 centriolar and ciliogenesis associated)
- ZNF100 (zinc finger protein 100)
- PROS1 (protein S)
- MRAS (muscle RAS oncogene homolog)
- DIPK1A (divergent protein kinase domain 1A)
- IFT70B (intraflagellar transport 70B)
- TIMM9 (translocase of inner mitochondrial membrane 9)
- B4GALT2 (beta-1,4-galactosyltransferase 2)
- KMT5B (lysine methyltransferase 5B)
- SGSH (N-sulfoglucosamine sulfohydrolase)
- ZNF169 (zinc finger protein 169)
- ZNF624 (zinc finger protein 624)
- ZNF197 (zinc finger protein 197)
- EAF2 (ELL associated factor 2)
- FBXW5 (F-box and WD repeat domain containing 5)
- TYSND1 (trypsin like peroxisomal matrix peptidase 1)
- ODF2L (outer dense fiber of sperm tails 2 like)
- PRR36 (proline rich 36)
- RAB30 (RAB30, member RAS oncogene family)
- RELT (RELT TNF receptor)
- ZUP1 (zinc finger containing ubiquitin peptidase 1)
- ZNHIT1 (zinc finger HIT-type containing 1)
- BCAS2 (BCAS2 pre-mRNA processing factor)
- PLCB4 (phospholipase C beta 4)
- SYNGAP1 (synaptic Ras GTPase activating protein 1)
- LMLN (leishmanolysin like peptidase)
- COPZ1 (coat protein complex I subunit zeta 1)
- PPCDC (phosphopantothenoylcysteine decarboxylase)
- BRMS1L (BRMS1 like transcriptional repressor)
- RBM20 (RNA binding motif protein 20)
- SOCS2 (suppressor of cytokine signaling 2)
- TATDN2 (TatD DNase domain containing 2)
- ANKRD2 (ankyrin repeat domain 2)
- CENATAC (centrosomal AT-AC splicing factor)
- S100A2 (S100 calcium binding protein A2)
- E2F8 (E2F transcription factor 8)
- DEDD (death effector domain containing)
- ATXN7L1 (ataxin 7 like 1)
- CCDC85B (coiled-coil domain containing 85B)

Low expression (100):
COL7A1, SBSN, IFI30, MGLL, CHST3, BCO2, TTLL4, TTN, ARHGEF19, RBL2, MFSD8, KLHL15, FTL, RAB11FIP4, ABHD14A, PAFAH1B2, RNF19B, XIRP2, ZNF3, WHAMM, NPHP3, BLOC1S2, ADCK1, PREX1, KIF21B,
CCDC57, FAM135A, LRP11, SH3RF2, GLMP, TMOD2, MRPL55, ATP8B2, NR4A1, SOX12, GUCD1, SDHAF4, NEDD8, CASP10, CFAP410, GRAMD2B, SLC25A46, MAGEA2, ABCA13, CHN1, ELF3, H3C1, TMEM64, PIP, BAHCC1,
UBTD1, ARHGEF40, CCAR2, PRKD3, SF1, FAM117A, TIMM23, TSPYL4, INO80D, DTNA, TEN1, TRIM29, PES1, AKR1C3, MYL3, SON, UBL7, TUBAL3, SPIDR, MICB, UBAP1, TNFAIP1, BAG4, PEDS1, TRIM39,
RGP1, POF1B, ANK2, GLT8D2, TFAP4, PDIK1L, SMIM26, FYN, HBA1, HMGCR, NOVA1, PARP16, ADAMTS7, AKT1S1, PTGES, ZNF888, MIMS2, SLC9A7, CCSER1, CA8, PCMTD1, DISP1, TNFSF9, RCBTB1, DALRD3
